# phenformin-3622

Organism: Homo sapiens
Source: Harmonizome dataset CMAP Signatures of Differentially Expressed Genes for Small Molecules
Set type: small molecule perturbation
Association: gene-small molecule associations by differential expression of gene following small molecule perturbation
Measurement: gene expression by microarray

Increased expression (100):
AAGAB ADRB2 AKAP13 ALX4 ANGPTL2 AP2B1 ARTN ARVCF ASAP3 ATAT1 AZGP1 B3GALT1 BAX BRF1 BUB1 CACNA1D CALML3 CAMK2B CASP10 CD200 CD82 CLCF1 CNOT9 COL4A2 COL6A2
CORO7 CSF1 CTIF DAPK2 DENND1C DKFZP434C153 DLL3 DRD1 EDIL3 ELAVL2 EMILIN2 EPPIN ERG ETV6 FER FGFR1 FLOT1 FN1 GALNT3 GGT1 GNAT2 GYG2 HTN1 IFI6 IGSF6
IL11RA IL1RN JAK3 KAZALD1 KCNK12 KHK LILRA6 LMTK1 LOC100130331 LZTS3 MAGEA6 MAGOH2P MARK4 MEF2D MRTFA MYL11 MYO9B NF1 NOL12 NRF1 OR3A3 OXCT2 PDLIM7 PIPOX PLXNB1
PSMB9 RASIP1 RASSF9 RSU1 S100A7 S100A8 SIT1 SLC11A1 SLC2A11 SLIT1 SSTR5 STS TAP2 TGFBR2 THRB TMOD1 TTLL7 VPS13A WDR62 WIPF1 WNT16 WSCD1 ZFAND5 ZFYVE9 ZNF304

Decreased expression (99):
A4GALT, ABCA7, ABL2, ACTG2, ADAMTS12, ADAP2, ADGRE5, ADM, AHSP, ARHGEF1, ARHGEF38, ARPIN, ATG10, BEGAIN, BMP10, C1orf105, C5AR1, CATSPERZ, CD53, CEND1, CNPY4, COX6A2, CPA4, CTRL, DAGLA,
DCAF13, DEPDC5, DFFB, DOK2, EGFL7, EMP3, EPB41L5, EPN1, ERN2, ETV7, FAM76A, FAT4, FBXO31, GLDC, GPATCH2L, GRB7, H2BC14, HLA-DMB, HOXA4, HROB, IBSP, IFNA17, INKA2, KCNIP1, LIF,
LIME1, LINC01587, LOXL3, LRP2, LRRC14, MAGEA5P, MAOB, MBTD1, MEFV, MMP17, MMP2, MMRN2, MRPL41, MYOZ3, NDE1, NFKBIB, NPTX2, ONECUT1, ONECUT2, OR2B6, PDE6B, PLA2G2A, RECQL4, RELN, RGL1,
RGS2, RNF2, RPL10L, SCD5, SEC14L2, SEC14L5, SERPINI1, SLC2A9, SLC7A2, SLC7A7, SLCO2A1, SLIT2, SLPI, SP1, STAG3L1, TMEM209, TOP6BL, TWF2, UPK2, VASH2, WDR76, ZNF280A, ZNF721, ZSCAN2
